Set: CPC004 HA1E 24H-r(-)-2,10,11-trihydroxy-n-propyl-noraporphine-10.0
Species: Homo sapiens
Database: Enrichr library LINCS L1000 Chem Pert
Set type: genes differentially expressed after treatment with a drug or compound
Resource: https://clue.io/

Up-regulated or higher (51):
- GPD2 (glycerol-3-phosphate dehydrogenase 2)
- ALG12 (ALG12 alpha-1,6-mannosyltransferase)
- ATP6V1E1 (ATPase H+ transporting V1 subunit E1)
- HNRNPH2 (heterogeneous nuclear ribonucleoprotein H2)
- ATXN10 (ataxin 10)
- CEP170 (centrosomal protein 170)
- LHX1 (LIM homeobox 1)
- CDK16 (cyclin dependent kinase 16)
- ATG3 (autophagy related 3)
- TRIB3 (tribbles pseudokinase 3)
- AK2 (adenylate kinase 2)
- HDAC6 (histone deacetylase 6)
- B3GNT1
- KRT5 (keratin 5)
- IMPG1 (interphotoreceptor matrix proteoglycan 1)
- SGF29 (SAGA complex associated factor 29)
- CHGA (chromogranin A)
- NALF2 (NALCN channel auxiliary factor 2)
- CAPZA2 (capping actin protein of muscle Z-line subunit alpha 2)
- CA4 (carbonic anhydrase 4)
- AURKA (aurora kinase A)
- ADRA1A (adrenoceptor alpha 1A)
- AHNAK (AHNAK nucleoprotein)
- NR0B2 (nuclear receptor subfamily 0 group B member 2)
- KCNK5 (potassium two pore domain channel subfamily K member 5)
- B9D1 (B9 domain containing 1)
- LBR (lamin B receptor)
- CEP57 (centrosomal protein 57)
- GUF1 (GTP binding elongation factor GUF1)
- OGFOD2 (2-oxoglutarate and iron dependent oxygenase domain containing 2)
- CAPN3 (calpain 3)
- CLTB (clathrin light chain B)
- CGGBP1 (CGG triplet repeat binding protein 1)
- CDC40 (cell division cycle 40)
- GNA14 (G protein subunit alpha 14)
- CCDC15 (coiled-coil domain containing 15)
- DNAH9 (dynein axonemal heavy chain 9)
- ATN1 (atrophin 1)
- AQP1 (aquaporin 1 (Colton blood group))
- KCNMA1 (potassium calcium-activated channel subfamily M alpha 1)
- CACNB1 (calcium voltage-gated channel auxiliary subunit beta 1)
- IL6ST (interleukin 6 cytokine family signal transducer)
- FBXW10B (F-box and WD repeat domain containing 10B)
- SOX11 (SRY-box transcription factor 11)
- SMYD3 (SET and MYND domain containing 3)
- DDX60 (DExD/H-box helicase 60)
- RBMX (RNA binding motif protein X-linked)
- ITGA2B (integrin subunit alpha 2b)
- PELO (pelota mRNA surveillance and ribosome rescue factor)
- NR0B1 (nuclear receptor subfamily 0 group B member 1)
- CD4 (CD4 molecule)

Down-regulated or lower (45):
- ABCC6 (ATP binding cassette subfamily C member 6)
- ACRV1 (acrosomal vesicle protein 1)
- ADRB3 (adrenoceptor beta 3)
- ARHGAP19 (Rho GTPase activating protein 19)
- ARHGAP35 (Rho GTPase activating protein 35)
- ASIC2 (acid sensing ion channel subunit 2)
- B9D2 (B9 domain containing 2)
- BAP1 (BRCA1 associated deubiquitinase 1)
- CDKL3 (cyclin dependent kinase like 3)
- CEACAM5 (CEA cell adhesion molecule 5)
- CLTA (clathrin light chain A)
- COCH (cochlin)
- CR2 (complement C3d receptor 2)
- CTBP2 (C-terminal binding protein 2)
- CXCL9 (C-X-C motif chemokine ligand 9)
- DR1 (down-regulator of transcription 1)
- EPB41L1 (erythrocyte membrane protein band 4.1 like 1)
- EPS15 (epidermal growth factor receptor pathway substrate 15)
- FGA (fibrinogen alpha chain)
- FLJ42627 (uncharacterized LOC645644)
- GGA2 (golgi associated, gamma adaptin ear containing, ARF binding protein 2)
- GRWD1 (glutamate rich WD repeat containing 1)
- HUS1 (HUS1 checkpoint clamp component)
- ICAM1 (intercellular adhesion molecule 1)
- ID3 (inhibitor of DNA binding 3)
- ITGB3BP (integrin subunit beta 3 binding protein)
- JUN (Jun proto-oncogene, AP-1 transcription factor subunit)
- KLHL9 (kelch like family member 9)
- MAP2K2 (mitogen-activated protein kinase kinase 2)
- MEIS3P1 (Meis homeobox 3 pseudogene 1)
- MKNK1 (MAPK interacting serine/threonine kinase 1)
- MT1G (metallothionein 1G)
- MYCBP2 (MYC binding protein 2)
- NBR1 (NBR1 autophagy cargo receptor)
- NCR3 (natural cytotoxicity triggering receptor 3)
- NET1 (neuroepithelial cell transforming 1)
- NOLC1 (nucleolar and coiled-body phosphoprotein 1)
- NR3C1 (nuclear receptor subfamily 3 group C member 1)
- NR3C2 (nuclear receptor subfamily 3 group C member 2)
- NTRK2 (neurotrophic receptor tyrosine kinase 2)
- TAFAZZIN (tafazzin, phospholipid-lysophospholipid transacylase)
- TMCO1 (transmembrane and coiled-coil domains 1)
- YWHAH-AS1 (YWHAH antisense RNA 1)
- ZNF8 (zinc finger protein 8)
- ZNF83 (zinc finger protein 83)
